# Homoveratrylamine

Organism: Homo sapiens
Source: Enrichr library LINCS L1000 Chem Pert Consensus Sigs
Set type: genes differentially expressed after treatment with a drug or compound
Resource: https://maayanlab.cloud/sigcom-lincs/#/Download

Up-regulated or higher (247):
AADAC, ABCC3, ACP6, ACSL1, ACTA2, ADH1B, ADIPOQ, AKR1B10, AKR1C1, AKR1C2, AKR7A2, ALDH3A1, AMDHD2, ANXA2, AOC3, APOB, ARHGAP12, ARHGAP29, ARHGEF40, ARL4A, ARMCX6, ASPH, ASPN, ATXN1, B4GALT5,
BLNK, BMI1, BPGM, CALML5, CAPZA1, CASP2, CCDC86, CCL13, CCL4, CCL8, CD36, CES1, CHRDL1, CIDEC, CKAP4, CLEC3B, CLIC1, COL4A5, COL5A2, CRABP2, CRIM1, CST6, CTNS, CTSK, CXCL1,
CXCL14, CYP1B1, CYP27A1, DBF4, DCN, DCUN1D4, DEFB1, DEGS1, DGAT1, DHRS11, DIPK1A, DKK1, DLG5, DLX2, DPAGT1, DUSP22, EFHC1, ELOVL2, EMC3, EMP3, ENAH, EXOC1, FABP4, FAM110B, FGL2,
FGR, FOXC1, FRZB, FZD2, FZD7, G0S2, GABRP, GAS2, GCNT3, GNAI1, GNAS, GNG11, GOLGA8H, GPC3, GSDME, GSTK1, GSTT1, GTF3A, GULP1, HEBP2, HLA-DQA1, HMGA1, HNRNPA0, HOMER3, HOXC6,
HTRA2, IFI27, IFI44, IFI44L, IFI6, IGF2BP3, IGFBP1, IKZF1, IL1R1, INHBB, JADE2, JAG1, JCHAIN, JMJD6, KLHL21, KLK5, KLK6, KRT10, KRT14, KRT15, KRT17, KRT19, KRT23, KRT5, KYNU,
LCN2, LHFPL6, LITAF, MAFB, MAGEA3, MAGEA6, MAPK13, MCOLN1, MCUR1, MDK, MEIS2, MFAP4, MFAP5, MLF1, MMD, MREG, MRGBP, MRPS16, MSANTD2, MSX1, MUC16, NCOA2, NME3, NMU, NPRL2,
NPY1R, NR2F6, NUDT1, NUTF2, NVL, NXN, OAS1, OAT, ODAM, OSBPL1A, PALMD, PANK4, PAPSS1, PARP2, PCOLCE, PCOLCE2, PDGFRA, PDLIM4, PEG10, PERP, PI3, PIP, PLIN1, PLK2, POU2AF1,
PPIC, PPL, PRAME, PRKD3, PROM1, RARRES1, RBM26, RBP4, REG3A, RELN, REXO2, RGL1, RRM2, RTN1, S100A7, S100A8, S100A9, SCAF4, SCGB1D2, SCGB2A1, SCGB2A2, SCML1, SDC1, SELENOP, SERTAD2,
SGMS1, SH3BGRL, SHOX2, SLC16A6, SLC25A13, SLC25A14, SLC47A1, SLC5A6, SLPI, SLURP1, SMAD1, SNAI2, SNX10, SOCS5, SOX11, SOX9, SPA17, SPARCL1, SPINK2, SRPX, SRSF11, STK39, STT3A, STUB1, SYNRG,
TBL1X, TCEAL9, TCF4, TFAP2C, TGFBR3, TM4SF1, TMEM140, TMSB15A, TNFRSF17, TRAPPC4, TRIB2, TUBA1A, TUBB2A, TUT4, UBE2E3, UROD, VPS28, VPS72, VTCN1, WLS, ZFHX4, ZNF232

Down-regulated or lower (244):
ABAT, ABLIM1, ACD, ACTA1, ACTC1, ADAM10, AGT, AIFM1, AKT3, AOC1, AOPEP, AOX1, ARHGEF10, ASCL1, ATP10B, BAG3, BASP1, BEX4, BNC2, BTG2, CA2, CACNA2D2, CALB1, CALCA, CALCRL,
CANX, CAPN3, CBS, CCN2, CD55, CD93, CDC20, CDH1, CDH3, CDKN1A, CEMIP, CGA, CKM, CKS2, CLNS1A, CNPY3, COQ8A, CPA3, CSGALNACT1, CSRP3, CTSB, CTSH, CXCL9, CYP2A6, CYP4A11,
DACH1, DDIT4, DEPTOR, DHRS2, DIRAS3, DLD, DNAJA3, DPYSL3, EIF3J, EIF5, ENO3, ERP29, ESRP1, ETNPPL, ETS2, EZR, FAM107A, FAR2, FBN2, FBP1, FBXO11, FBXO21, FERMT1, FLNB, FLRT3,
FMR1, FZD5, FZD6, G3BP1, GAB2, GALNT12, GALNT7, GATM, GCH1, GDF3, GLDC, GNA14, GNAQ, GPA33, GPI, GPM6B, GPRC5B, GPX1, GSPT2, HACD3, HAL, HBB, HIPK3, HMGCS2, HPGD,
HSBP1, ID1, IDO1, IL32, IL4R, INSIG1, IPO7, IQGAP1, ITGA5, KCNJ15, KRT18, LBH, LPXN, LRP4, LSM5, LXN, MAMLD1, MAN1C1, MAP7, MATN2, MB, MCL1, MED13L, METRN, MME,
MMP12, MRPS2, MT1E, MT1F, MT1G, MT1H, MT1HL1, MT1M, MT1X, MT2A, MYBPC1, MYL1, MYL2, MYOT, NANOG, NANS, NAPG, NAT1, NCBP1, NDRG1, NEBL, NEFH, NMRK1, NNMT, NOX1,
NPDC1, NR4A1, PAN2, PAQR6, PARM1, PCP4, PELI2, PFKM, PGK1, PHACTR2, PKM, PKP2, PLCB4, PLEKHB1, PLP1, PLXNB1, PMP2, PODXL, POLR2K, PRKCI, PRPF4, PRUNE2, PSAP, PSAT1, PSMC3,
PTBP3, PTGDS, PTPRO, PYCARD, RAD23B, RAP1GAP2, RFTN1, RHOB, RHOBTB3, RIDA, RNF128, RPRD1A, RPS27L, RSL24D1, S100P, SAE1, SAP18, SCD, SCNN1A, SELENOW, SEMA5A, SERP1, SERPINH1, SET, SH3GL2,
SH3YL1, SIK1, SINHCAF, SLC18A2, SLC27A2, SLC2A5, SLC30A1, SLC38A1, SLC4A4, SLN, SORD, SORL1, SPINT1, SPINT2, SPTLC1, ST3GAL6, STAR, STC1, STK38L, STOM, SULF1, TARP, TCEAL2, TCIM, TFCP2L1,
TFF1, TFF3, TIMM13, TNNC1, TNNT1, TNS3, TOMM20, TPD52L1, TPM3, TPM4, TRH, TRIM22, TTN, TXNDC9, UQCRH, UTP14A, VAMP8, ZBTB18, ZNF586
